Gene set: MMPX
Species: Homo sapiens
Database: Enrichr library LINCS L1000 Chem Pert Consensus Sigs
Set type: genes differentially expressed after treatment with a drug or compound
Resource: https://maayanlab.cloud/sigcom-lincs/#/Download

Up-regulated or higher (246):
TMED5, GBP1, TCTA, YIPF5, CSE1L, TCP1, COBL, MTHFD1, PARM1, ARNT2, SCAF11, MTIF2, PIN1, DROSHA, LPAR6, MSH6, TMPO, TGM2, KPNA2, MAGEA3, SRSF1, A2M, NR3C1, TAF9B, MTF2,
PLK2, RRM1, WNK1, RTCA, MSH2, COG7, CDCA4, ZWILCH, HSPA4, GNAI1, LAP3, RAP1A, CCDC86, WWC2, TMEM230, PPP4R3A, TAGLN2, UQCRC2, ILF2, ATP6V1D, ARHGAP6, CCP110, SUCLG2, EPB41L3, IFI44L,
NR4A2, HLA-DQA1, ANGPT1, ALAD, KPNB1, ID1, CNOT4, CD14, SORD, ACTG2, TMEM176A, FCGR2A, PER3, MYL9, TXNIP, PSMA2, ARG2, SRP72, VTI1B, DHFR, CCNF, PDE8B, ENPP2, DNTTIP2, GBP2,
RANBP6, ID3, STOM, TUBB6, CROT, MDFIC, TENM3, EIF1AX, YES1, CLPX, MELK, ME2, JPT1, DNAJA1, RAD51C, CASP10, RAPGEF2, SLC19A1, PPP2R5E, FKBP5, TOP2A, DPYD, NOL11, RBM47, ASXL2,
EML4, SAP30, DSE, GEMIN6, SYNJ2BP, P4HB, EDNRA, PHACTR2, CPS1, ODR4, ACOX1, ARHGEF3, ABCD3, ZBTB20, RRM2, FANCL, DIXDC1, IFRD2, DENND1B, PCNA, HACD3, RBM3, RCBTB2, HSPA1A, C1QA,
NPTX2, CD40, MEIS2, HSP90AA1, SNX11, TFPI, DSTN, MSMB, SNX10, CRYBG3, COLEC12, CTBS, TAOK3, CA9, SLC16A1, IVD, COL3A1, RXYLT1, TMEM176B, CSGALNACT1, ARL3, ACOX2, GNPTAB, TYMS, BHMT2,
EIF5, CCNA2, SDC2, LAMB1, TGFBI, ACAA2, DAPK1, TCEAL2, FGL2, IFI44, ITPR1, LAMA4, WNT5A, COL1A2, GTF2I, CTSS, RAB1A, KIF14, SNRPB, NEK7, NELL2, MATN2, EEF1AKMT3, ITSN1, MAGEA6,
RIOX2, PCYOX1, NOP56, NDNF, NEFH, ABCG2, DONSON, TTI1, AKAP12, ACVR1B, EIF2S3, ACSL1, DMXL2, ARL4A, MAT2B, DIO2, PON3, MBOAT7, ATAD2, DMD, ROBO1, XPO7, PLOD2, SLBP, RBBP4,
DEGS1, CPOX, RANBP1, PEG3, HMG20B, MOB1A, PGRMC2, RNF128, ARMC1, PXDC1, NEBL, FXYD2, CSAD, LMAN1, IGF1, LMO3, SKP2, CDS1, NFATC3, GDE1, UBE2J1, RDX, IVNS1ABP, KCNJ16, WIF1,
RHOBTB3, SMCHD1, SIGMAR1, NPM1, AMZ2, CALD1, NVL, AHR, NFIB, TLR4, PDGFC, RFC2, CHGB, NID1, EIF5B, HSPA8, TRIP13, E2F2, FAM111A, CREB3L2, HSD11B2

Down-regulated or lower (250):
AAMDC, ABCC4, ABLIM1, ADAMTS1, ADM, AGT, AGTR1, ALCAM, AMMECR1, AP2A2, APOBEC3B, APOD, AREG, ARMCX6, ASNS, ATF3, AZU1, BAD, BASP1, BCAT1, BCL2A1, BIK, BIN1, BTG1, C1S,
CA2, CACNA2D2, CAMKK2, CCL20, CCNB1IP1, CD69, CD81, CD9, CDKN1A, CEACAM6, CEACAM8, CEBPG, CEMIP, CFB, CHAC1, CHI3L1, CHST7, CILP, CKM, CLC, CLEC11A, CLIC5, CLTC, CLU, COMP,
COQ8A, CPA3, CRISPLD2, CSF2RB, CSRP3, CST3, CST7, CTSV, CXCL1, CXCL12, CXCL3, CXCL5, CXCL6, CXCL8, DDIT3, DEFA4, DGKZ, DHCR24, DHCR7, DLK1, DNAJC12, DSP, ECM1, EEF1A2, EFNB2,
ELOVL5, EMP1, EPHX1, EREG, ESRP1, ETS2, FABP4, FADS3, FBN2, G0S2, GABRP, GAS1, GDF15, GEM, GPATCH8, GPM6B, GRB10, GRIA2, GSTA4, HBB, HDAC9, HLA-B, HMGCR, HMOX1, HNRNPL,
IDI1, IGFBP2, IL1RN, INHBA, INSIG1, ISG20, JAG1, KCNE4, KLF6, KLHL24, KLK10, KLK6, KRT15, KRT8, LAMB3, LAPTM4B, LBH, LCK, LCN2, LEFTY1, LGALS1, LGR5, LHFPL6, LMCD1, LOXL1,
LPAR1, LRIG1, LRRC15, MAGED1, MAGED2, MAP7, MB, MBP, MCOLN1, MDK, ME1, MEIS1, MMP10, MMP11, MMP19, MMP3, MMP7, MMP9, MPO, MS4A3, MSX1, MYB, MYBPC1, MYBPC2, MYH1,
MYH2, MYL2, NCF4, NDUFV1, NGRN, NNMT, NPC1, NQO1, NRCAM, NRIP3, NSDHL, NTRK2, NTS, NUPR1, NXN, OLFM4, PAX5, PCSK6, PDGFRA, PDGFRL, PENK, PHACTR1, PHYH, PI3, PIK3R1,
PLA1A, PLA2G4C, PLAT, PLEKHB1, PLXNC1, PPBP, PPP1R15A, PRG2, PRKCQ, PROM1, PRR16, PTX3, PUF60, RAB1B, RALGDS, RASGRP1, RCAN1, RELB, RGS16, RNASE1, RNASE2, RNASE3, S100A12, S100A6, S100A8,
S100A9, S100P, SCD5, SCGB2A2, SEL1L3, SELE, SERPINB2, SERPINE2, SFRP4, SLC29A2, SLC2A6, SLC3A2, SLC67A1, SLC75A1, SLC7A11, SLC7A5, SLCO3A1, SNCA, SOX17, SPRY4, SQSTM1, SRRM2, STC2, TAC1, TACSTD2,
TAF15, TBC1D8, TECR, TEX10, TFF3, TIMP1, TLE1, TMOD1, TNFAIP3, TPP1, TRIM16, TRPM4, TSC22D3, TSPAN7, TSPYL5, TST, TTC39A, TTN, UPP1, VAT1, VCAM1, VGLL4, VLDLR, VTCN1, ZNF586
